Organism: Homo sapiens
Source: Harmonizome dataset LINCS L1000 CMAP Signatures of Differentially Expressed Genes for Small Molecules
Set type: small molecule perturbation
Association: gene-small molecule associations by differential expression of gene following small molecule perturbation
Measurement: gene expression by L1000 assay

Increased expression (169):
1060P11.3, AARS1, ACBD3, AKR1C1, AKR1C3, ANKRD10, APOLD1, ARFGAP3, ARHGEF2, ARMCX3, ASNS, ASS1, ATF3, ATF4, BPGM, BTG1, CANX, CARS1, CBLB, CBS, CCDC28A, CCDC92, CCNA1, CCPG1, CD55,
CDKN1A, CEBPG, CLCN3, COPB2, CPA3, CTH, CXCL1, CXCL2, CXCL3, CXCL5, CYP1B1, DAP, DDIT3, DDIT4, DMXL2, DNAJB9, DUSP5, DYRK3, EGFR, EIF1, EIF2AK3, EPAS1, EPRS1, FOXO4, GADD45A,
GARS1, GDF15, GFPT1, GLRX, GLS, GOLGA5, GOLGB1, GOLT1B, GPM6B, GTPBP2, GULP1, H1-0, HBP1, HDLBP, HECA, HMOX1, HSPA13, HYOU1, ICAM1, IFI27, IFITM1, IFRD1, IGF2R, IL1A, IL1B,
IL6, INSIG1, ITM2C, KDELR2, KIF1A, KLF9, KLHL24, KRT6B, LARP6, LGALS4, LIMCH1, LTF, MAFF, MAP1LC3B, MARS1, MIR22HG, MMP1, MMP3, MSMO1, MTHFD2, N4BP2L2, NCOA3, NEAT1, NEU1, NPC1,
NUCB2, NUPR1, OSER1, PCK2, PDE4DIP, PDGFC, PHF1, PHGDH, PID1, PLPP3, PMAIP1, PPP1R15A, PSAP, PSAT1, PTGDS, PTPRO, PTX3, RAB9A, RABAC1, RAPGEF2, RCAN1, RETREG1, RHOQ, RIOK3, RNASE1,
RNF19B, RRAGC, RRAGD, SARS1, SAT1, SCGB2A2, SEC22B, SEC61G, SEC62, SEL1L, SELENOP, SEMA6A, SERINC3, SERINC5, SERP1, SLC1A4, SLC39A14, SLC39A8, SLC3A2, SLC7A1, SLC7A11, SLC7A5, SMOX, SPINK1, SRGN,
TFE3, TFG, TMEM39A, TNFAIP2, TNFAIP6, TPD52L1, TSC22D3, TUFT1, UGDH, UPP1, VEGFA, WDR45, WIPI1, XBP1, XPOT, YARS1, YIPF3, YPEL5, ZFP36

Decreased expression (128):
ADISSP, AK4, AKAP12, ANP32E, ATAD2, BAG3, BNIP3, CBR3, CCNA2, CCND1, CDC25A, CDC6, CDC7, CDCA4, CDK1, CEP55, CHEK1, CSE1L, CXCL10, DHFR, DHX9, DLGAP5, DSCC1, DTL, DUT,
EFEMP1, EMP2, FABP5, FANCI, FASN, FEN1, FLRT2, FZD6, G3BP1, GAL, GINS1, GINS2, GPI, GRWD1, H2AX, H2BC9, HAT1, HNRNPM, HOXA10, HOXB7, HPRT1, HSPA1A, ID1, JPT1, KIF11,
KIF20A, KRT19, LAPTM4B, LIG1, LMNB1, MAD2L1, MARCKSL1, MCM10, MCM2, MCM3, MCM4, MCM5, MCM6, MELK, MSH2, MTERF3, MTHFD1, MYBL2, NCAPD3, NCAPG, NCAPH, NETO2, NOL11, NR2F1, NREP,
NUP210, OAT, PAICS, PBK, PCLAF, PCNA, PCP4, PLBD1, POLA2, POLE2, POLR3K, PRC1, PRIM1, PRKAR2B, PRKCD, RAD51, RANBP1, RFC3, RGS2, RRM2, RRS1, S100A7, SELENOW, SHCBP1, SLC16A3,
SLC19A1, SMC2, SOX4, SPC25, SPDEF, SRM, SRPX, SRSF2, SRSF7, STMN1, SYNCRIP, TACSTD2, TFDP1, TGFBR2, TGM2, TIMELESS, TMEM97, TMPO, TNFRSF21, TNFSF10, TRIB2, TRIP13, TYMS, UBE2N, UNG,
VCAN, VRK1, ZWINT

Set: BRD-A08003242_RHODOMYRTOXIN B_PC3_24.0_h_10.0_um
